Silenced gene: RPL26
Species: Homo sapiens
Database: CM4AI KOLF21J CRISPRi Gene Perturbation Atlas, Harmonizome

Up-regulated genes (115):
AARS2 ACBD7 ADAMTS8 AKAP6 AP5Z1 ARHGEF28 ARMC6 BCKDHA BICDL1 C2orf42 CABP1 CALCR CAVIN1 CBY3 CCDC40 CCDC51 CCDC74B CDK8 CNNM3 DEDD2 DEPTOR DOLK DPP3 DTWD2 DYNLT3
EDC4 ELOVL1 EMC9 ENTPD7 EXD2 F11R FAM174A FRRS1L GABRG2 GGA3 GLO1 GOLGA8A GPM6A GPR108 GPR180 GRK5 GVQW3 HEATR6 HES1 HES6 HTRA2 IGSF21 ITPR2 JRKL KCNK2
KIF16B KLHL9 KRABD4 LACTB LDLRAP1 MAPKBP1 MATCAP1 MCOLN2 MCUB MEAK7 METTL25 MEX3A MFGE8 NCKAP5 NLRP2 NMNAT3 OSBPL5 OVCH2 PAPPA PDE6B PDE8B PKHD1 PLEKHH1 PPARGC1B PYGO2
RAB11FIP5 RAB22A RASGEF1C RHBDL3 RREB1 RSKR RTL10 RTL6 RUBCN SACK1H SALL2 SAPCD2 SETD5 SGCB SHC3 SPDYE3 ST8SIA3 STAT4 TASOR2 TBC1D20 TCEANC2 TDRKH TGFBR3L TMEM37 TMEM63A
TNK1 TOP3B TRAK1 TRIM4 UBAP1L UMAD1 USF3 VCPKMT VPS28 XKR4 ZDHHC8 ZMIZ1 ZNF573 ZNF595 ZNG1E
